Set: perhexiline-2410
Species: Homo sapiens
Database: Harmonizome dataset CMAP Signatures of Differentially Expressed Genes for Small Molecules
Set type: small molecule perturbation
Association: gene-small molecule associations by differential expression of gene following small molecule perturbation
Measurement: gene expression by microarray

Increased expression (100):
ANKRD13C-DT, APBB2, B3GALT4, BCL3, BLTP1, BTG2, CCDC186, CCNG2, CD83, CDKL3, CDKN1A, CILK1, CNNM2, COQ6, CSNK1E, CTNS, CYLD, DCN, DGCR8, DHCR7, EMP1, ENPP2, FCGR2C, FEZ1, FLJ11292,
FOXO1, FOXO4, FTH1, GOLGA2, GPNMB, H2AC17, H2AC6, H2BC9, HERC6, HMGCS1, HOXA1, ICA1, IFIH1, IFIT1, IL22, KDM7A, KLF2, KLF6, KLHL24, KYNU, LAMA4, LGALS3, LPIN1, LSS, LY96,
MCOLN1, MRTFB, MT1E, MT1F, MT1G, MT1H, MT1HL1, MT1M, MT1X, MT2A, MTUS1, MVK, NAALAD2, NAB1, NEBL, NEU1, NR4A1, OR2H2, OR3A3, PBXIP1, PDE4DIP, PGAP3, PHC1, PLA2G7, PLSCR1,
PPP1R15A, PRKAG2, PTGDS, RELB, RERE, RGS1, RUNX1, SGK1, SLC2A3, SNAPC5, SOS2, SPP1, SQSTM1, SRD5A1, SS18, SYNE1, TBC1D17, TMBIM1, TRIM3, TSC22D4, VCX2, WIPI1, ZBTB17, ZNF500, ZNF821

Decreased expression (100):
ACP2 E4F1 LTBP2 CHMP6 LRP5 GINS2 CBR1 PRG2 RFTN1 RCL1 POP1 ZNF747 UNC13B IPO8 PGAP4 CDR2L HNRNPA3P1 NTSR1 FCHO1 RNF122 GRIP2 PYCR3 KLHDC4 NCS1 SCRIB
FCGRT RBM42 TSPOAP1 CX3CR1 DHRS3 TIMM10 MTA2 SDF2L1 SH2D4A UPK3A ZBED1 ZDHHC14 SLC39A4 P2RY6 PMPCA MED22 FAM50B S100A9 NAT10 CLPB ANKFY1 C12orf43 CFD FGL1 MUL1
SLC25A22 VSIG4 PRTN3 DDN ADGRA3 ALS2CL HAMP DBR1 C3 URB2 CHST10 ZNF816 METTL16 TFB2M POM121 IKZF5 NOC4L SLC17A9 TRPV1 PLS1 AEN S100A8 CCDC85C HYAL2 USB1
MRPL16 PRDX4 NTHL1 CCDC86 MICAL3 LYPLA2P1 CTSG COLEC10 TTPAL PDZD7 PODXL2 HSPA4L COA4 TENT5A DGCR11 MARCKSL1 DEPDC5 CD320 METRN SCAI RPAP2 RRP9 ASPN YY2 ADM
